Set: SEC61A1
Species: Homo sapiens
Database: Harmonizome dataset CM4AI KOLF21J CRISPRi Gene Perturbation Atlas
Description: Sec61 alpha 1 subunit (S. cerevisiae). The protein encoded by this gene belongs to the SECY/SEC61- alpha family. It appears to play a crucial role in the insertion of secretory and membrane polypeptides into the endoplasmic reticulum. This protein found to be tightly associated with membrane-bound ribosomes, either directly or through adaptor proteins. This gene encodes an alpha subunit of the heteromeric SEC61 complex, which also contains beta and gamma subunits. [provided by RefSeq, Jul 2008] (NCBI Entrez Gene Database, 29927)
Set type: gene perturbation
Association: gene-gene perturbation associations by differential expression of gene A following perturbation of gene B
Measurement: gene expression by RNA-seq

Increased expression (227):
SLC3A2, GNAT2, NHLRC4, NXPH4, ARHGEF15, SCNN1D, ADGRA1, TNNI1, CIROZ, PABPC1L2B, PNMA3, AZGP1, OR2A12, OR6B1, GABRB2, GMFG, IQCN, EBLN1, SHD, GALR3, GPR150, ABI3BP, CPLX4, CLEC19A, PEAR1,
GJB1, HBA1, SCGN, ADRB2, SLC26A9, BTK, DUXB, IGFL3, SLC16A11, LONRF3, DSG3, RFPL3, RGL4, HAS1, DCAF4L1, CRYGB, MEIKIN, ANKK1, KYNU, ALPK2, MYOM3, PTH2, PAX7, EPHX4, CEP295NL,
OPRL1, DIRAS2, SHCBP1L, CORO1A, EIF1, USP26, CATSPER1, GPR35, SIM1, SLC2A2, TMPRSS6, WDR64, TMEM40, ARL14EPL, GATA1, CNTN6, LTB4R2, AVPR1A, CPNE8-AS1, SMIM35, TAFA3, KASH5, MINAR1, VEGFD, CCN3,
GNGT2, GBP4, LTF, LTB, TAS1R1, CATSPERD, CALCA, MAL, GAPDHS, PCDHA1, DPF3, ZNF99, P2RY2, MS4A6E, NR1I3, CXCL14, SBSN, CLDN23, CCDC121, SLC12A5, HSPB6, TFEC, IL5, HAPLN2, TACSTD2,
MAP3K7CL, CMTM2, HSD17B13, FTH1, KLF4, CAMK2A, TRADD, TMEM50A, TREH, CDH10, PSMD1, DNAH12, KCNA6, HS3ST6, PCDHGB1, DACT2, SEMG1, KRTAP5-11, ABCG8, RSAD2, NIM1K, COX6A2, FIBIN, C22orf42, TRIM7,
ALDH3A1, OR13G1, NKX6-2, PCDHAC1, GAS2L2, CLEC18B, ADRA2B, GPR61, CRHBP, DYNLT1, CER1, EMILIN1, SERPINI2, KCNV1, EPHA3, EPHA5, RASL11A, GJC2, TMEM255A, FGF4, ATOH1, TMC3, OR51Q1, RNF148, TAS2R43,
ST18, ADRA1B, NXF2, HES2, KCNK15, CYP4A22, SOX30, AQP1, NRGN, APOA1, WNK4, MMP3, ISLR2, ACTR3C, SLITRK1, DMTN, AOC3, MMP28, LRRFIP1, ESR2, POLR2F, RPL10A, COX4I1, HAPLN4, CHRNA9,
ACSBG2, NSMF, JTB, EFTUD2, LEKR1, MFN2, NT5DC2, CCNI2, CDC25C, SSR3, HACD4, SMIM26, RPS6, PIGL, DHX40, ENTREP1, NUP93, AMFR, RTKN, TTC21A, LOC124906010, CCDC43, MIS12, DAAM1, PARP6,
SERINC1, MED29, FGFR1, LRCH2, INSC, MTOR, RAD17, PSMB3, PTER, SMIM29, CRTC1, DCC, COA5, SAMD4A, BORCS7, JMJD6, ATL1, SLC1A5, CRYBG1, BRD3OS, KLF3, PRDX1, RPS6KA2, EFEMP1, SH3BP2,
UGCG, PITPNC1

Decreased expression (115):
KCNH5, MELTF, RDM1, ABCC6, PKLR, TRIM34, MAP3K8, TSGA10, MXRA8, ALKBH6, GRIN2A, IQSEC3, ARHGAP9, CPNE9, EFNA5, ANG, CIMAP3, NPSR1, H2BC14, STEEP1, DNALI1, NPRL2, DCAF7, PRICKLE3, TCL1A,
ZNF684, ZNF527, TRPM6, OVGP1, MTNR1B, DNAI1, TRO, SRL, SERF1B, CR1, ZNF597, ARHGDIG, FAM89B, HTR6, CELF3, ZNF566, TFAP2E, RIPK4, HHAT, SEZ6L, SLC11A1, PGK1, H1-1, TF, SLC17A6,
DUSP28, STAB2, HSPB8, MASP2, ZBTB12, RASGRF1, LDHAL6A, IFITM10, CACNG4, COX8C, BEST1, ZNF358, CFAP276, LOC107985101, YIF1B, SHTN1, GPR75-ASB3, SYT14, AP5Z1, C11orf71, SLC24A2, MBD3, USP53, GLUD1, ELFN1,
ERAL1, KCNH7, RYR2, MMP25, BRD2, ITPR1, NOM1, EPS15, SLC7A7, SLC19A3, TUBG2, EVA1C, RUMY2, DENND6A, VPS13C, USP35, BCO2, ASTE1, PANX2, SEC61A1, ACIN1, DYNLT2, CSRP1, C19orf84, RFK,
TANK, SOX15, RNF26, SMIM10L2B, ACOX3, MFAP1, CDK4, CXCL5, SLC35B2, ZBTB5, OPN3, COMMD10, ARL5B, XRCC3, TDRKH
